Silenced gene: CDK17
Species: Homo sapiens
Database: CM4AI KOLF21J CRISPRi Gene Perturbation Atlas, Harmonizome

Up-regulated genes (232):
ABCA6 FOXC1 COPS4 NECTIN4 NSG2 P2RY2 ARHGAP40 DEFB134 LYRM7 CACNG3 HBG1 GPR83 HEMGN GOLGA7B SULT1A4 DDHD1 GRIN3B DAGLA UBR1 HLF TMEM132E SPINK6 IL9R C10orf90 LIX1
IZUMO1 RTRAF GPR26 PAFAH2 ASDURF FRK B4GALNT3 GTPBP4 SGIP1 IQCN GAS2L2 LIMS3 DYTN SPRR1B LRRC37A GRXCR2 TAS2R19 SMOX H4C12 CYSLTR1 KCNE1 TMEM89 BEST3 TRIM15 TGM5
UBQLN3 CIMIP6 TGM7 SLC39A6 SOX21 EREG INSRR AKR1B15 TSSK6 LOC124906892 SPDYE6 SSTR3 SYCP1 PRSS33 CLDN14 UTS2 LEP CNGB1 OTOP1 GLUD2 RANBP3L BCO1 ABRA OR51A4 OR9H1
CD300A HLA-G TIMM17B RASAL3 GSTT2B FGL2 THBD CYP2W1 GPR85 DNAAF1 ZMYND15 VWA3A ST6GALNAC2 AKR7A3 TSGA13 TYR CCDC150 GBP4 KRT86 NPR3 PF4V1 JAKMIP1 AKR1B10 KCTD21 FAM177B
LYZL4 GPR37 LILRA1 SCRT2 C18orf63 NXPE3 SHCBP1 HTR2C LY6K DRAXIN JMJD6 MAGED4 WFDC6 ZC3H8 CNNM1 PTH ZNF433 NR3C1 ZNF543 ARMH2 CTXN2 ATP4B OTOF PADI4 ELOVL3
SEC31A SLC28A2 CNGB3 KCNK4 ENPP2 CYP39A1 MPHOSPH9 FHIP1B GNRH2 CCDC198 POLQ TLR3 CLCNKB GPR150 PCDHGA2 TMSB15B MSANTD7 SPA17 DCUN1D5 EBLN1 MISP S1PR2 HPS1 TYMS LRRC51
SLC23A1 PAX5 OR6B1 CALR3 GPD1 SPATA7 FPR1 NR4A3 LRRC56 IL11 NPC1 OC90 EPOP BNIP5 ADAT1 ACTG1 ITGAD PPEF2 LY6H ADA2 KIF20A CABP5 MYCT1 ACBD3 SIX1
GGT6 FXYD3 PDC TKFC SLC29A1 HTD2 DLGAP1 IL18R1 KLRK1 CLRN1 ASTL CLDN16 CYLC1 TMC5 P2RY6 CTXND2 OR8D4 ADGRF4 USP17L2 GPR55 UGT2B7 BIRC7 TRIM50 GLRA3 SH2D7
RASA4B CLEC20A CDKL1 ADAMTS12 ERAP2 GATAD1 MDFIC2 ERVFRD-1 MANSC4 TGM6 SMAD1 SASS6 LRCOL1 FAM193B TBC1D3I ZNF683 CYP2D6 C2orf78 LBHD2 CHRM4 LRRC40 TMEM235 ZIC1 TLR4 RNF148
ADGRF5 FGD2 TEX101 MMP10 KCNA1 ASCL1 IGFBPL1
